Organism: Rattus norvegicus
Source: Enrichr library TG GATES 2020
Set type: genes differentially expressed in rat or human cells and tissues after a compound
Resource: https://toxico.nibiohn.go.jp/english/

Genes (52):
1700020N01Rikl, Abcg8, Aldh1b1, Por, Arhgef26, Arl11, Atg10, Ca3, Cdkl4, Cmc1, Coq10b, Cyfip2, Cyp4a8, Dram1, Eif3a, Etv3, Fam151b, Foxa3, Gpr146, Hmgcr, Hnrnpa2b1, Hsd17b7, Ilf3, Irs3, Klf2,
Mre11, Nfkbia, Nfkbiz, Nim1k, Ppan, Pprc1, Prps2, Pxmp4, Rbm39, Rbm5, Rcan1, Retsat, Rrs1, S1pr3, Setd5, Slc16a6, Slc25a15, Slc27a5, Socs2, Sqle, Tnfsf13, Tom1l3, Trak1, Trim25, Vstm4,
Xiap, Zfp655

Gene list: 3hr ranitidine
